Organism: Homo sapiens
Source: CM4AI KOLF21J CRISPRi Gene Perturbation Atlas, Harmonizome

Up-regulated genes (226):
FBXO6, NCMAP, CTNND2, AQP6, CSTF1, AGAP4, MYF5, VCX3B, LRIT3, GATA2, IRAG2, LRRC74A, RPS6KL1, TSPAN19, FBXO40, SPMAP1, MAST3, TBC1D3L, HIC2, ITGBL1, MTERF4, CCDC61, SMAD1, ENDOU, B3GNT8,
CYP2C9, EPHB3, MGAT1, FBXL2, HTR2C, CH25H, CIMIP4, CLEC1B, SLCO2B1, SLC46A2, GFI1, EGR2, LSAMP, EGR3, TRIM7, CXorf65, DYNAP, KCNC2, ABCD2, RNF17, VAX2, OR2A12, TLR8, PSCA, LRRC43,
EOGT, ENTPD3, OOSP1, GPRC6A, HEATR1, SRMS, CSNK2A3, ERVW-1, MSMP, SEL1L2, CHD9, NOG, HES3, TMC2, APLNR, PNMA6F, FOSB, SMCP, PRAP1, SPDYE8, FCRL4, SLC26A7, RASAL2, KHDC1, SLC12A3,
GUCY2F, CDH5, LCN9, LIMS3, RSPO3, C11orf98, OLFM4, CAMTA1, PDZD9, GNL3L, IFNK, TCP11, LY6H, CABP4, STARD6, CYP4F12, SHISA8, NLRP6, NUTM2A, TRPM1, CST5, H3-5, ERAS, STAP1, UPRT,
SPATA2L, MYH9, SLC12A4, MNS1, CHST14, MARCHF10, C19orf73, TSGA13, C1orf54, IFNE, TRARG1, TMEM176A, USP26, MUSTN1, GRAMD2A, RAB6A, CLEC2A, PTGIR, SPATA31C2, FBXO47, LRRC63, SNX31, TMEM179, IRGM, CLDN9,
SENP7, TBC1D10C, STAB1, KLHL41, LHX5, DPPA3, GLI3, COX7B2, MAP2K7, TMPRSS7, TEX19, HNF4A, SERPINB1, KIAA2013, ERICH6B, ASTN2, PLAAT2, FOXP2, DIRAS2, LRFN2, EVI2A, SSTR5, ESPNL, TMEM72, SERINC4,
B3GNT3, VAMP1, RAD52, GJD2, ZFAND3, C5AR2, SAMD5, ZNF541, GIPC3, GRXCR2, SPMIP3, ALDH3A1, KCNN4, NAPEPLD, SCRT2, ZNF831, SOX4, WNT11, TBX5, SHPRH, TMPRSS3, TCL1A, NPAS4, GML, SYNPO2L,
TIGIT, MRFAP1L1, SLC7A5, TNFSF10, SACK1D, RAB44, IGIP, IZUMO4, CFAP91, FUT2, CBY2, IL37, KLRK1, ST13, NUDCD3, TMEM200A, APOC2, LOC124909439, C20orf202, BNC1, BTNL2, ARSH, NTRK1, IFT27, ETV6,
LMNTD1, ERG, GGN, FAR2, CELA1, ELOA2, LRRC53, SAT2, PDK2, DSG1, ARSF, DLK2, CLEC1A, ALDH6A1, PRKCE, H2BK1, TEX38, MUCL1, OTOP2, KCNB2, CD274, BRD1, LST1, SULT1C3, TAF1L,
SERPINB10

Silenced gene: GOLGA4
